CRCGN013_HEPG2_24H:C02
Homo sapiens, Harmonizome dataset Carcinogenome Chemical Perturbation Carcinogenicity Signatures

4-nitroanthranilic acid 20.3 um perturbation at 24 h in HEPG2 (Carcinogenome)

Set type: small molecule perturbation
Association: gene-small molecule perturbation associations by differential expression of gene following small molecule perturbation
Measurement: gene expression by L1000 assay

Increased expression (14):
HLA-DRA PPARG ABCC5 STAP2 ST3GAL5 NUDT9 FZD7 IKBKE DCUN1D4 CCNF KIF20A TBXA2R PTPN3 CDK8

Decreased expression (18):
- PCNA (proliferating cell nuclear antigen)
- MAPK13 (mitogen-activated protein kinase 13)
- CASP7 (caspase 7)
- HSD17B11 (hydroxysteroid 17-beta dehydrogenase 11)
- CHMP4B (charged multivesicular body protein 4B)
- IARS2 (isoleucyl-tRNA synthetase 2, mitochondrial)
- TLCD3A (TLC domain containing 3A)
- ADI1 (acireductone dioxygenase 1)
- ISOC1 (isochorismatase domain containing 1)
- DHRS7 (dehydrogenase/reductase 7)
- GNAS (GNAS complex locus)
- NGRN (neugrin, neurite outgrowth associated)
- WASHC4 (WASH complex subunit 4)
- SNX11 (sorting nexin 11)
- HERPUD1 (homocysteine inducible ER protein with ubiquitin like domain 1)
- OXA1L (OXA1L mitochondrial inner membrane insertase)
- EGF (epidermal growth factor)
- ITGB1BP1 (integrin subunit beta 1 binding protein 1)
